Set: CPC008 HT29 6H-BRD-K98079119-10.0
Species: Homo sapiens
Database: Enrichr library LINCS L1000 Chem Pert
Set type: genes differentially expressed after treatment with a drug or compound
Resource: https://clue.io/

Up-regulated or higher (15):
- HSPH1 (heat shock protein family H (Hsp110) member 1)
- SGF29 (SAGA complex associated factor 29)
- HHLA1 (HHLA1 neighbor of OC90)
- ABCA5 (ATP binding cassette subfamily A member 5)
- BLOC1S1 (biogenesis of lysosomal organelles complex 1 subunit 1)
- ATN1 (atrophin 1)
- GPAA1 (glycosylphosphatidylinositol anchor attachment 1)
- CYP1A1 (cytochrome P450 family 1 subfamily A member 1)
- GAPDH (glyceraldehyde-3-phosphate dehydrogenase)
- CYP2A7 (cytochrome P450 family 2 subfamily A member 7)
- CD7 (CD7 molecule)
- BBS4 (Bardet-Biedl syndrome 4)
- ASAP3 (ArfGAP with SH3 domain, ankyrin repeat and PH domain 3)
- SBSPON (somatomedin B and thrombospondin type 1 domain containing)
- EN2 (engrailed homeobox 2)

Down-regulated or lower (19):
- IL22RA1 (interleukin 22 receptor subunit alpha 1)
- IMPDH1 (inosine monophosphate dehydrogenase 1)
- TM4SF1 (transmembrane 4 L six family member 1)
- HUS1 (HUS1 checkpoint clamp component)
- DR1 (down-regulator of transcription 1)
- OR10J1 (olfactory receptor family 10 subfamily J member 1)
- ERG28 (ergosterol biosynthesis 28 homolog)
- WFDC8 (WAP four-disulfide core domain 8)
- PTPRO (protein tyrosine phosphatase receptor type O)
- BEX4 (brain expressed X-linked 4)
- ATP1B1 (ATPase Na+/K+ transporting subunit beta 1)
- LOX (lysyl oxidase)
- DCAF11 (DDB1 and CUL4 associated factor 11)
- SHTN1 (shootin 1)
- LMO4 (LIM domain only 4)
- PIGF (phosphatidylinositol glycan anchor biosynthesis class F)
- GGCX (gamma-glutamyl carboxylase)
- GFAP (glial fibrillary acidic protein)
- AMDHD2 (amidohydrolase domain containing 2)
